Organism: Homo sapiens
Source: Enrichr library Gene Perturbations from GEO
Set type: genes differentially expressed after knockdown, knockout, mutation or overexpression of the named gene
Resource: http://www.ncbi.nlm.nih.gov/geo/

Up-regulated or higher (317):
AADAC ABHD15 ACOT13 ACSL5 ACSS2 ACVR1C AGPAT5 AIDA AK4 AKAP12 ALDOC ANKRD13A ANKRD46 ANO1 APLP2 ARHGAP45 ARHGEF34P ARHGEF5 ARRDC3 ASAP1 ATG9A ATL3 ATRIP B3GALT6 BHLHE40
BMP4 BNIP3L C1orf116 CARNMT1 CCDC107 CCDC137 CCDC92 CCL20 CCNB1IP1 CCNG1 CCNJ CD274 CD69 CDK2AP1 CDK6 CDK8 CDKN2AIP CHAC1 CHRNB1 CLDN1 CNEP1R1 CXCL3 CXCL8 CYP1B1 CYSTM1
DCAF12 DDIT4 DKK1 DLG5 DMXL1 DNAJB6 DYNLL2 DYNLT3 EDEM3 EGFLAM ELOVL7 ERVMER34-1 F3 FAM177A1 FAM47E FAM8A1 FBLIM1 FBXO6 FGF19 FHL1 FLVCR1 FOXD1 FRMD6 FSCN1 FYCO1
G0S2 GBP3 GDAP2 GINS1 GJB2 GJB6 GLIS2 GMCL1 GMCL2 GNG12 GOLPH3L GPC4 GPCPD1 GPN2 GPR137C GSAP GXYLT1 HDAC4 HERPUD2 HINT3 HMGCS1 HSPA1A HSPA1B HSPB1 HYAL3
ICAM1 ICAM3 IFI27 IGDCC4 IGFL1 IL18 IMPA2 ITGA6 JAG2 KCTD14 KDELR3 KISS1R KLHL15 KLHL42 KRT6A KRT6B KRT6C L3HYPDH LCLAT1 LCN6 LINC00622 LMLN LMO2 LOC100287896 LOC100505759
LOC100506748 LOC100507345 LOC100507455 LOC101927934 LOC284219 LOC645166 LOC653602 LRRN4 LSM11 LY96 LYSMD2 MALL MAMDC2 MAP1LC3B MAP1S MAP3K4 MARCHF4 MASTL MDK MEAK7 MGME1 MINDY2 MIR646HG MLEC MNX1-AS1
MOB4 MOV10 MRPL36 MSMO1 MX1 MYO6 NABP1 NACC2 NDRG1 NEK3 NEXN NFE2L3 NFIB NIPSNAP3A NMD3 OAS1 OSTM1 OTUD6B PALS2 PANK1 PCYOX1 PDGFA PFKFB3 PGM1 PHACTR3
PHYH PLAAT3 PLAT PLCXD2 PLEKHH1 PNPLA3 POC1B PODXL POLE3 PPARG PPIL3 PPM1B PRKCD PRMT3 PROSER2 PRPS2 PRR34-AS1 PRRG4 PRSS3 PRXL2A PTK6 PXDN RAB15 RAB8B RAF1
RAVER2 RHOG RMI2 RNF125 RNF135 RNF149 RORA RPS6KB1 RRAGD RRAS RTN4R SAMD5 SEC24A SEMA4B SERPINB2 SFXN1 SHANK3 SIGLEC15 SLAIN2 SLC25A22 SLC2A10 SLC35A1 SLC35F2 SLCO1B3 SMURF2
SOAT1 SOX9 SPOPL SPR SPRYD7 SPSB1 SQOR SREK1IP1 ST3GAL6 STRADB SULF2 SUPT4H1 SWAP70 TAF5 TCF19 TGFB1I1 TGFBR3 THAP8 THBD TM7SF3 TMCO1 TMEM116 TMEM267 TMEM41A TMEM87B
TMEM97 TNFAIP3 TNFSF15 TNRC6B TOB1 TRIM47 TTPAL TUBB2B TUBB6 TUBBP5 TUBD1 UAP1L1 USP16 USP8 VANGL1 VGLL4 VLDLR VSIG10 WDFY1 WDR45 WEE1 YOD1 ZBED2 ZDHHC11 ZFP36L1
ZFP69B ZFYVE21 ZKSCAN1 ZNF112 ZNF136 ZNF14 ZNF180 ZNF184 ZNF189 ZNF227 ZNF23 ZNF260 ZNF267 ZNF268 ZNF271P ZNF283 ZNF286B ZNF30 ZNF32 ZNF329 ZNF35 ZNF354A ZNF354B ZNF394 ZNF404
ZNF432 ZNF514 ZNF565 ZNF567 ZNF600 ZNF614 ZNF615 ZNF623 ZNF624 ZNF630 ZNF649 ZNF670 ZNF700 ZNF823 ZNF84 ZNRF3 ZYG11B

Down-regulated or lower (283):
ABHD14B, ABRAXAS2, ACADSB, ACCS, ADD3, ADH1C, ADPGK, ADSL, AFAP1L2, AGR2, AKR1C3, AMOTL2, ANP32A, ANP32B, AP5M1, ARFGAP2, ARL13B, ARL14, ARL6IP4, ARPC1A, ARRB2, ASB2, ASB9, ATP6V1A, ATXN1L,
ATXN7L3B, AXL, B3GNT5, BASP1, BCL2L12, BEX5, BORCS8, BRIX1, BTRC, BYSL, BZW1, C17orf75, C1orf174, C4orf46, C6orf120, C8orf33, CADPS2, CASP7, CCDC117, CCDC181, CCN1, CD164, CD24, CDC27, CDC45,
CDCA7, CDS1, CEP120, CERS6, CETN3, CFAP300, CFL2, CHMP4A, CIAO2B, CIRBP, COMTD1, CRNDE, CRYBG3, CUL5, CWC15, CXADR, DANCR, DCAF17, DDB2, DDOST, DEFB4A, DENND2B, DERL2, DNAJC19, DNM3,
DONSON, DUS1L, E2F4, EEIG2, EFEMP1, EMP3, ERVMER61-1, EVI2A, EXOC4, FAM174A, FAM204A, FAM216A, FBXO33, FEN1, FGF13, FRS2, FSAF1, FUT4, GAS2L3, GCA, GDI1, GDPD5, GEM, GMFB, GNL2,
GPHRA, GPHRB, GPR158, H1-0, H2BC21, HCAR1, HDAC1, HDDC2, HEY1, HIBADH, HMGN3, HNRNPF, IFFO2, IL6, INSIG1, IRX5, JOSD1, JPH1, KIF3B, KIF4A, KIFAP3, KLF4, KLRC1, KLRC3, KRT80,
KYNU, L3MBTL3, LIFR, LIN52, LINC00261, LINC00460, LINC01003, LOC100130219, LOC100505729, LOC100506098, LOC100507516, LRRC49, LSM12, LSM14A, LYPD1, LYRM1, LYSMD3, MACIR, MAGEB2, MARCKSL1, MBOAT1, MCCC1, MCM3, MCRIP1, MED24,
METTL9, MIEN1, MILR1, MINDY3, MIX23, MNS1, MOSPD2, MPV17, MRPL27, MRPL58, MTUS1, NAP1L5, NCEH1, NECTIN4, NETO2, NKRF, NOB1, NOLC1, NPM3, NSMAF, NUBP1, NUDT5, OR7E14P, OTUD6B-AS1, PABPC4,
PAM16, PAX9, PBX1, PCNX3, PELI2, PEMT, PIF1, PIGF, PIGP, PLA2G12A, PNMA1, POLD1, PORCN, PPP1R15A, PPP6R1, PRKCH, PRPSAP2, PRSS21, PRSS23, PSIP1, PSMB10, PTENP1, PTGS2, PTHLH, PUSL1,
PXN-AS1, RAB27B, RAB2B, RABL2A, RASEF, RBBP4, RBM15B, RETSAT, RLN2, RNF183, ROGDI, RPIA, RRP1B, RSPRY1, RUMY4, RUVBL1, RYBP, SAMD8, SCML1, SEC11A, SECISBP2, SERTAD4, SFXN2, SHROOM2, SIPA1L2,
SKP2, SLC19A2, SLC25A40, SLC25A6, SLC26A9, SLC41A1, SLC7A1, SLX1A, SLX1B, SMIM31, SNAI2, SNHG19, SNHG8, SNORA74A, SNORD104, SNRNP27, SNRNP40, SNX17, SOX2, SPAST, SPTSSA, SRBD1, SSR1, STK26, STK39,
SVIP, TBC1D8, TBL1X, TCAIM, TDRD3, TFAP2A, THRB, THYN1, TIMM44, TM4SF18, TMEM128, TMEM129, TMEM156, TMEM255A, TMEM68, TMPRSS11E, TPRG1L, TRAK2, TRAPPC6B, TRIB3, TRIM6, TRMT61B, TSPAN31, TXK, UBE2Q2,
UBE2T, ULBP2, UPRT, UTP3, WDR77, WSB2, YIPF6, ZNF395

Gene set: AGR2 KD human GSE12513 sample 1843
Study: GSE12513
